Gene list: SC-560-6913
Species: Homo sapiens
Database: Harmonizome dataset CMAP Signatures of Differentially Expressed Genes for Small Molecules
Set type: small molecule perturbation
Association: gene-small molecule associations by differential expression of gene following small molecule perturbation
Measurement: gene expression by microarray

Increased expression (100):
- ADGRA3 (adhesion G protein-coupled receptor A3)
- ARMC9 (armadillo repeat containing 9)
- NCAPH2 (non-SMC condensin II complex subunit H2)
- MTRF1 (mitochondrial translation release factor 1)
- OXTR (oxytocin receptor)
- RAB40B (RAB40B, member RAS oncogene family)
- FAM50B (family with sequence similarity 50 member B)
- DYNC2I1 (dynein 2 intermediate chain 1)
- SPATA2L (spermatogenesis associated 2 like)
- NPIPB15 (nuclear pore complex interacting protein family member B15)
- CASD1 (CAS1 domain sialic acid O acetyltransferase 1)
- SP100 (SP100 nuclear body protein)
- HADHA (hydroxyacyl-CoA dehydrogenase trifunctional multienzyme complex subunit alpha)
- ZFP30 (ZFP30 zinc finger protein)
- SHANK2 (SH3 and multiple ankyrin repeat domains 2)
- PBXIP1 (PBX homeobox interacting protein 1)
- BCL9 (BCL9 transcription coactivator)
- GRTP1 (growth hormone regulated TBC protein 1)
- KLHL24 (kelch like family member 24)
- SWAP70 (switching B cell complex subunit SWAP70)
- LOC202181
- TAX1BP1 (Tax1 binding protein 1)
- RABGGTB (Rab geranylgeranyltransferase subunit beta)
- RUFY3 (RUN and FYVE domain containing 3)
- POFUT1 (protein O-fucosyltransferase 1)
- KLHL23 (kelch like family member 23)
- EEA1 (early endosome antigen 1)
- FAM168A (family with sequence similarity 168 member A)
- DOCK9 (dedicator of cytokinesis 9)
- FOSL2 (FOS like 2, AP-1 transcription factor subunit)
- TM7SF3 (transmembrane 7 superfamily member 3)
- ZNF580 (zinc finger protein 580)
- KIAA0930 (KIAA0930)
- WDR48 (WD repeat domain 48)
- NNT (nicotinamide nucleotide transhydrogenase)
- SPG21 (SPG21 abhydrolase domain containing, maspardin)
- ARHGEF3 (Rho guanine nucleotide exchange factor 3)
- AP5Z1 (adaptor related protein complex 5 subunit zeta 1)
- ANKRD12 (ankyrin repeat domain 12)
- TAF1A (TATA-box binding protein associated factor, RNA polymerase I subunit A)
- MAN1A1 (mannosidase alpha class 1A member 1)
- TRIM23 (tripartite motif containing 23)
- SAFB2 (scaffold attachment factor B2)
- TLE4 (TLE family member 4, transcriptional corepressor)
- WDR7 (WD repeat domain 7)
- RCE1 (Ras converting CAAX endopeptidase 1)
- SIRT6 (sirtuin 6)
- SYT1 (synaptotagmin 1)
- DBR1 (debranching RNA lariats 1)
- DLX4 (distal-less homeobox 4)
- IPO9 (importin 9)
- FAM169A (family with sequence similarity 169 member A)
- CITED2 (Cbp/p300 interacting transactivator with ED-rich tail 2)
- EIF5B (eukaryotic translation initiation factor 5B)
- PMAIP1 (phorbol-12-myristate-13-acetate-induced protein 1)
- PCDH9 (protocadherin 9)
- AFG2B (AAA ATPase AFG2B)
- TSFM (Ts translation elongation factor, mitochondrial)
- CWC25 (CWC25 spliceosome associated protein)
- HOXC10 (homeobox C10)
- DDX17 (DEAD-box helicase 17)
- GATA2 (GATA binding protein 2)
- GLCE (glucuronic acid epimerase)
- SESN1 (sestrin 1)
- NEBL (nebulette)
- RRAGD (Ras related GTP binding D)
- KIF16B (kinesin family member 16B)
- BICRAL (BICRA like chromatin remodeling complex associated protein)
- SHMT1 (serine hydroxymethyltransferase 1)
- RAB3GAP1 (RAB3 GTPase activating protein catalytic subunit 1)
- HPSE (heparanase)
- NUP62CL (nucleoporin 62 C-terminal like)
- ST3GAL5 (ST3 beta-galactoside alpha-2,3-sialyltransferase 5)
- KCTD13 (potassium channel tetramerization domain containing 13)
- H4C3 (H4 clustered histone 3)
- ITGB5 (integrin subunit beta 5)
- JMJD1C (jumonji domain containing 1C)
- TJP1 (tight junction protein 1)
- PCNX4 (pecanex 4)
- EVI5 (ecotropic viral integration site 5)
- CCNG2 (cyclin G2)
- GTF2F2 (general transcription factor IIF subunit 2)
- PLA2G10 (phospholipase A2 group X)
- SRSF8 (serine and arginine rich splicing factor 8)
- MALT1 (MALT1 paracaspase)
- CES2 (carboxylesterase 2)
- TGIF1 (TGFB induced factor homeobox 1)
- ZNF200 (zinc finger protein 200)
- HCFC2 (host cell factor C2)
- ELOVL2 (ELOVL fatty acid elongase 2)
- CCDC88C (coiled-coil and HOOK domain protein 88C)
- TMF1 (TATA element modulatory factor 1)
- MACROH2A2 (macroH2A.2 histone)
- SLC27A6 (solute carrier family 27 member 6)
- BRWD1 (bromodomain and WD repeat domain containing 1)
- SFI1 (SFI1 centrin binding protein)
- NCKAP1 (NCK associated protein 1)
- CREM (cAMP responsive element modulator)
- WRN (WRN RecQ like helicase)
- STK3 (serine/threonine kinase 3)

Decreased expression (98):
- ANKZF1 (ankyrin repeat and zinc finger peptidyl tRNA hydrolase 1)
- AP4M1 (adaptor related protein complex 4 subunit mu 1)
- ARAF (A-Raf proto-oncogene, serine/threonine kinase)
- ARL2 (ARF like GTPase 2)
- ATP6V1F (ATPase H+ transporting V1 subunit F)
- B4GALT2 (beta-1,4-galactosyltransferase 2)
- BAHD1 (bromo adjacent homology domain containing 1)
- CAD (carbamoyl-phosphate synthetase 2, aspartate transcarbamylase, and dihydroorotase)
- CAPNS1 (calpain small subunit 1)
- CCNO (cyclin O)
- CDK9 (cyclin dependent kinase 9)
- CES3 (carboxylesterase 3)
- CHRNA5 (cholinergic receptor nicotinic alpha 5 subunit)
- CLIC3 (CLIC family member 3)
- CORO1A (coronin 1A)
- CPPED1 (calcineurin like phosphoesterase domain containing 1)
- CUZD1 (CUB and zona pellucida like domains 1)
- CYP1A1 (cytochrome P450 family 1 subfamily A member 1)
- DAP (death associated protein)
- DBNDD1 (dysbindin domain containing 1)
- DHRS3 (dehydrogenase/reductase 3)
- EHMT2 (euchromatic histone lysine methyltransferase 2)
- EML4 (EMAP like 4)
- ENTPD7 (ectonucleoside triphosphate diphosphohydrolase 7)
- ERF (ETS2 repressor factor)
- FOXRED2 (FAD dependent oxidoreductase domain containing 2)
- GLB1L2 (galactosidase beta 1 like 2)
- GPX4 (glutathione peroxidase 4)
- H2AC14 (H2A clustered histone 14)
- INF2 (inverted formin 2)
- IRF9 (interferon regulatory factor 9)
- KDELR1 (KDEL endoplasmic reticulum protein retention receptor 1)
- KDM5C (lysine demethylase 5C)
- KLHDC3 (kelch domain containing 3)
- LOXL1 (lysyl oxidase like 1)
- LPCAT3 (lysophosphatidylcholine acyltransferase 3)
- MC1R (melanocortin 1 receptor)
- MCAT (malonyl-CoA-acyl carrier protein transacylase)
- MGAT4B (alpha-1,3-mannosyl-glycoprotein 4-beta-N-acetylglucosaminyltransferase B)
- MGLL (monoglyceride lipase)
- MITF (melanocyte inducing transcription factor)
- MLF2 (myeloid leukemia factor 2)
- MPDU1 (mannose-P-dolichol utilization defect 1)
- MT3 (metallothionein 3)
- MVD (mevalonate diphosphate decarboxylase)
- NRBP1 (nuclear receptor binding protein 1)
- NUP42 (nucleoporin 42)
- OPA3 (outer mitochondrial membrane lipid metabolism regulator OPA3)
- OVGP1 (oviductal glycoprotein 1)
- PGD (phosphogluconate dehydrogenase)
- PHACTR4 (phosphatase and actin regulator 4)
- PLEK2 (pleckstrin 2)
- PLP2 (proteolipid protein 2)
- PLPP2 (phospholipid phosphatase 2)
- POGK (pogo transposable element derived with KRAB domain)
- PPDPF (pancreatic progenitor cell differentiation and proliferation factor)
- PRKCD (protein kinase C delta)
- PRMT1 (protein arginine methyltransferase 1)
- PRMT5 (protein arginine methyltransferase 5)
- PRR3 (proline rich 3)
- PRRG4 (proline rich and Gla domain 4)
- PSKH1 (protein serine kinase H1)
- PSMC3 (proteasome 26S subunit, ATPase 3)
- PSME3IP1 (proteasome activator subunit 3 interacting protein 1)
- RABGGTA (Rab geranylgeranyltransferase subunit alpha)
- RNF113A (ring finger protein 113A)
- RNF122 (ring finger protein 122)
- RNF19A (ring finger protein 19A, RBR E3 ubiquitin protein ligase)
- RTL10 (retrotransposon Gag like 10)
- SCMH1 (Scm polycomb group protein homolog 1)
- SH3GLB2 (SH3 domain containing GRB2 like, endophilin B2)
- SLC25A28 (solute carrier family 25 member 28)
- SPAG7 (sperm associated antigen 7)
- STX10 (syntaxin 10)
- SULT2B1 (sulfotransferase family 2B member 1)
- TCTN2 (tectonic family member 2)
- TGS1 (trimethylguanosine synthase 1)
- TH (tyrosine hydroxylase)
- TM7SF2 (transmembrane 7 superfamily member 2)
- TMEM230 (transmembrane protein 230)
- TNFRSF12A (TNF receptor superfamily member 12A)
- TPST2 (tyrosylprotein sulfotransferase 2)
- TRMU (tRNA mitochondrial 2-thiouridylase)
- TRPM4 (transient receptor potential cation channel subfamily M member 4)
- TSPAN1 (tetraspanin 1)
- TTBK2 (tau tubulin kinase 2)
- TUBA3C (tubulin alpha 3c)
- UBE2L6 (ubiquitin conjugating enzyme E2 L6)
- UBE2M (ubiquitin conjugating enzyme E2 M)
- UBQLN4 (ubiquilin 4)
- UNC119 (unc-119 lipid binding chaperone)
- VAV1 (vav guanine nucleotide exchange factor 1)
- VPS9D1 (VPS9 domain containing 1)
- WDR62 (WD repeat domain 62)
- XRCC3 (X-ray repair cross complementing 3)
- ZNF331 (zinc finger protein 331)
- ZNF665 (zinc finger protein 665)
- ZNF767P (zinc finger family member 767, pseudogene)
